Organism: Homo sapiens
Source: Harmonizome dataset Tahoe Therapeutics Tahoe 100M Perturbation Atlas
Set type: drug perturbation
Association: gene-drug perturbation associations by differential expression of gene following drug perturbation
Measurement: gene expression by RNA-seq

Increased expression (100):
- PTMA (prothymosin alpha)
- CXCL8 (C-X-C motif chemokine ligand 8)
- TMSB10 (thymosin beta 10)
- HSPA5 (heat shock protein family A (Hsp70) member 5)
- PABPC1 (poly(A) binding protein cytoplasmic 1)
- JUN (Jun proto-oncogene, AP-1 transcription factor subunit)
- UBC (ubiquitin C)
- SQSTM1 (sequestosome 1)
- HSP90AA1 (heat shock protein 90 alpha family class A member 1)
- GBE1 (1,4-alpha-glucan branching enzyme 1)
- RPS27A (ribosomal protein S27a)
- P4HB (prolyl 4-hydroxylase subunit beta)
- MKLN1 (muskelin 1)
- IFRD1 (interferon related developmental regulator 1)
- NFKB1 (nuclear factor kappa B subunit 1)
- CCNL1 (cyclin L1)
- PRRC2C (proline rich coiled-coil 2C)
- NAMPT (nicotinamide phosphoribosyltransferase)
- TOP1 (DNA topoisomerase I)
- KDM3A (lysine demethylase 3A)
- HSP90B1 (heat shock protein 90 beta family member 1)
- EIF4A3 (eukaryotic translation initiation factor 4A3)
- PUM2 (pumilio RNA binding family member 2)
- HNRNPA2B1 (heterogeneous nuclear ribonucleoprotein A2/B1)
- RLF (RLF zinc finger)
- QKI (QKI, KH domain containing RNA binding)
- NFKBIA (NFKB inhibitor alpha)
- ZFAND3 (zinc finger AN1-type containing 3)
- DIAPH1 (diaphanous related formin 1)
- RAB7A (RAB7A, member RAS oncogene family)
- RBM39 (RNA binding motif protein 39)
- EIF4A1 (eukaryotic translation initiation factor 4A1)
- HIF1A (hypoxia inducible factor 1 subunit alpha)
- MT2A (metallothionein 2A)
- ZNF292 (zinc finger protein 292)
- HSP90AB1 (heat shock protein 90 alpha family class B member 1)
- HNRNPC (heterogeneous nuclear ribonucleoprotein C)
- SFPQ (splicing factor proline and glutamine rich)
- FLNB (filamin B)
- VMP1 (vacuole membrane protein 1)
- NUP58 (nucleoporin 58)
- SETD5 (SET domain containing 5)
- LDHA (lactate dehydrogenase A)
- WAC (WW domain containing adaptor with coiled-coil)
- PPP1R15A (protein phosphatase 1 regulatory subunit 15A)
- RPL23 (ribosomal protein L23)
- RPS3 (ribosomal protein S3)
- TSC22D2 (TSC22 domain family member 2)
- LOC112694756 (uncharaterized LOC112694756)
- DNAJC5 (DnaJ heat shock protein family (Hsp40) member C5)
- DDIT4 (DNA damage inducible transcript 4)
- BNIP3L (BCL2 interacting protein 3 like)
- CALR (calreticulin)
- DHX15 (DEAH-box helicase 15)
- HNRNPU (heterogeneous nuclear ribonucleoprotein U)
- SET (SET nuclear proto-oncogene)
- FN1 (fibronectin 1)
- PKM (pyruvate kinase M1/2)
- DDX5 (DEAD-box helicase 5)
- S100A6 (S100 calcium binding protein A6)
- HOOK2 (hook microtubule tethering protein 2)
- GOLGA4 (golgin A4)
- CRY1 (cryptochrome circadian regulator 1)
- FOS (Fos proto-oncogene, AP-1 transcription factor subunit)
- CHD1 (chromodomain helicase DNA binding protein 1)
- TFRC (transferrin receptor)
- EIF1 (eukaryotic translation initiation factor 1)
- ANKRD37 (ankyrin repeat domain 37)
- LUC7L3 (LUC7 like 3 pre-mRNA splicing factor)
- SPPL3 (signal peptide peptidase like 3)
- HSPA1A (heat shock protein family A (Hsp70) member 1A)
- PUM1 (pumilio RNA binding family member 1)
- AHNAK (AHNAK nucleoprotein)
- HIVEP2 (HIVEP zinc finger 2)
- FUS (FUS DNA/RNA binding protein)
- P4HA1 (prolyl 4-hydroxylase subunit alpha 1)
- CALU (calumenin)
- EGLN1 (egl-9 family hypoxia inducible factor 1)
- EEF2 (eukaryotic translation elongation factor 2)
- VIM (vimentin)
- POLR2A (RNA polymerase II subunit A)
- KMT2C (lysine methyltransferase 2C)
- RPL37A (ribosomal protein L37a)
- MED13 (mediator complex subunit 13)
- RHEB (Ras homolog, mTORC1 binding)
- BRD2 (bromodomain containing 2)
- RAD21 (RAD21 cohesin complex component)
- RPS19 (ribosomal protein S19)
- SLC38A1 (solute carrier family 38 member 1)
- KMT2E (lysine methyltransferase 2E (inactive))
- KLHL24 (kelch like family member 24)
- SREK1 (splicing regulatory glutamic acid and lysine rich protein 1)
- RTN4 (reticulon 4)
- ABL2 (ABL proto-oncogene 2, non-receptor tyrosine kinase)
- MYL6 (myosin light chain 6)
- ADM (adrenomedullin)
- PPME1 (protein phosphatase methylesterase 1)
- YTHDC1 (YTH N6-methyladenosine RNA binding protein C1)
- CELF1 (CUGBP Elav-like family member 1)
- ACTG1 (actin gamma 1)

Decreased expression (100):
PDE4D, MYO1E, ITGA2, MAST4, PLAUR, NDRG1, LAMB3, PHLDB2, EXT1, BACE2, RAD51B, OSMR, IGF2, VCL, ATP2C2, KYNU, ZMYND8, SAMD4A, LMO7, IFIT3, GAPDH, SMYD3, MACC1, DDX60, MCTP2,
IMMP2L, PTPN12, TMCC3, STC1, ATOSA, EFNA5, FOXP1, MAP3K20, MYCBP2, IGF1R, FMN1, PRKCA, DOCK5, MDM2, IFIT2, ERC1, CDCP1, BTBD9, ANXA1, MGAT5, TM9SF3, NR3C1, MBD5, DST, GRAMD2B,
ELL2, B4GALT5, BASP1, SPIDR, RNF213, DGKD, LPP, EXOC4, ANTXR2, TMEM87A, KCNH8, LUZP1, PDLIM5, DSPP, BPTF, PATJ, PRSS23, FAM107B, SASH1, RBM47, GLCCI1, RAI14, MAML2, BRIP1, NKD1,
SEMA3C, PRELID2, FER, ROBO2, SLC6A14, ERC2, METTL15, PM20D1, BTG1, ZNF217, MAP3K5, AKAP13, HMGA2, TANC2, RSAD2, GRB10, HS2ST1, CAP1, SP100, RIGI, SACK1A, KATNBL1, GCC2, EHBP1, LAMC2

Gene list: Digitoxin_NCI-H2122
Digitoxin perturbation in NCI-H2122 cell line (Tahoe Therapeutics)
